perillyl-alcohol
Homo sapiens, Harmonizome dataset LINCS L1000 CMAP Chemical Perturbation Consensus Signatures

Set type: small molecule perturbation
Association: gene-small molecule associations by differential expression of gene following small molecule perturbation
Measurement: gene expression by L1000 assay

Decreased expression (1):
SIRT3
